NFE2L2 KO MOUSE GSE18344 CREEDSID GENE 1262
Mus musculus, Enrichr library TF Perturbations Followed by Expression

Study: GSE18344
Set type: genes differentially expressed after knockdown, knockout, mutation or overexpression of the named gene
Resource: http://www.ncbi.nlm.nih.gov/geo/

Up-regulated or higher (208):
A4galt, Abra, Acta1, Adam19, Adamts20, Adgrd1, ADGRE4P, Adh7, Adipoq, Agr2, Alox15, Amy1, Angptl1, Arf5, Atp2a3, Avpr1a, Bex2, Birc5, Bpifa1, Bpnt1, Bzw1, C1qb, C1qtnf3, C3ar1, C5ar1,
Calhm6, Calml3, Camp, Casq2, Ccar2, Ccl11, Ccl22, Ccl8, Ccna2, Cd177, Cd5l, Cd69, Cd86, Cd8b1, Cdc6, Cdca8, Cdhr1, Cenpl, Cep170, Cep55, Cfap69, Cfd, Chad, Ckap2, Clca1,
Clec5a, Cma1, Cmya5, Corin, Cp, Cpa3, Crisp3, Crybg3, Csrp3, Cxcl13, Cxcl9, Cytl1, Dcaf17, Dhrs7c, Dnah5, Dync1li1, Dync2i1, Dyrk1a, Ect2, Ephb4, Exosc3, F8, Fam107a, Fam3d, Fbp2,
Fgg, Fggy, Fhod3, Flnc, Frem1, Galnt13, Gatm, Gja5, Gnb1, Gpbp1l1, Gpc3, Gpr34, Gprc5a, Gsn, Gzmk, H19, H2bc18, H4c3, H4c8, Hal, Hat1, Haus6, Hcar2, Hnrnpl, Hsph1,
Ifi44, Ifi44l, Ifngr1, Ighg1, Igkc, Igsf6, Il6, Ilf2, Ivns1abp, Jag1, Kcne3, Klhl41, Lancl2, Lilrb4a, Lrrc57, Ltf, Lum, Melk, Met, Mki67, Mmp13, Msr1, Mtm1, Mtmr4, Muc5b,
Mustn1, Myb, Mybpc3, Mybphl, Myh1, Myh6, Myh8, Myl1, Mylk4, Mylpf, Myom1, Myom2, Myoz2, Nabp1, Narf, Ncapg, Net1, Nkx2-1, Nppa, Olfm4, Olfml2b, Pbk, Pdia4, Pfn1, Phf6,
Pkn2, Pla1a, Pln, Pmaip1, Polr1b, Ppp1r10, Prg4, Prpf39, Prss22, Psmb2, Ptk7, Ptpro, Rad1, Rbm45, Reg3g, Rgs1, Rmnd1, Rnd3, Rrm2, Rsl24d1, Sbspon, Scgb3a1, Sdc4, Sdf2l1, Serpinb2,
Sik1, Sinhcaf, Slc18a2, Slc28a2, Slc35a3, Slc46a1, Sp3, Srl, St3gal4, St8sia6, Tex11, Tff2, Tifa, Timd4, Tmem14c, Tmem87a, Tnfsf9, Tnnc2, Tnnt3, Top2b, Trim5, Tubb2b, Ube2q2, Usp38, Usp9x,
Vegfc, Veph1, Vsig4, Vwa5a, Xirp1, Rad51, Zbed4, Zfp69

Down-regulated or lower (231):
Ptpn21 Tle2 Chd3 Pla2g4b Ago2 Krt80 Rarg Map6 Rexo1 Crispld2 Adamtsl4 Jup Radil Gabra3 Gata5 Irs2 Scn1b Nfic S1pr4 Slc5a12 Cd79a Reep6 Impdh1 Cnksr1 Sorbs3
Tesk1 Drap1 Tnrc18 Snai1 Scarf2 Cmtm8 Cxcl3 Cwc22 Tnxb Mmp3 Dab2ip Ugt1a10 Scaf1 Creg1 Mettl27 Fam110a Gnai2 Rab15 Gpc5 Coxfa4l2 Cblc Abhd1 Mief2 Gjb6 Hyal1
Shank3 Prkag3 Rgl1 Fntb Nfe2l2 Abhd17a Rap1gap Pakap Ap2a1 Slc40a1 Cdh16 Pmepa1 Atoh8 Cxcl5 Neurl3 Ercc6 Sh2b3 Tbxa2r Chst1 Emc10 Dtx3 Stard9 Itgb6 Plscr3 Rgs11
Fxyd3 Nqo1 Irx3 Pianp Tmem119 Upk3b Baiap3 Hpn Mrap2 Vps72 Nnat RPS4XP3 Arhgap33 Notch3 Abcd1 Sox18 Nr1d1 Ltbp4 Adi1 Gja4 Hic1 Blvrb Cmip Numbl Vegfb
Fibin Irx5 Gdpd3 Efhd1 Hepacam Gstm1 Gsta3 Hmgcs2 Ubl7 Pcgf1 Gclc Tppp3 Slc25a23 Foxa2 Mapk7 Tnfaip2 Ffar4 Pak4 Creld1 Anpep Stbd1 Sp4 Gan Nrbp2 Ring1
Azgp1 Cdkn1b Acox2 Card10 Cdc42ep2 Tinagl1 Plvap Tspoap1 Zer1 Aox1 Gpx2 Chd4 Tlcd2 Paqr4 Osgin1 Ankrd33b Emilin1 Fgf18 Sf3a2 Bcl3 Fam174b Slc25a12 Ubald1 Shb Tmem150a
Bri3 Stk40 Slc24a3 Tomm6 Wnk1 Gltp Chst8 Lrsam1 Ldb1 Thra Comt Nes Klhdc8b Midn Srpx2 Plec Abcc3 Wif1 Igfbp3 Prdx6 Stx3 Psmc3ip Adamts10 Ppp1r15a Cdc42ep1
Sts Arsk Ccdc122 Spi1 Vnn3 Pltp Marco Cdkn2b Scnn1a Igfbp2 Inafm1 Il2rb Keap1 Chpf Crlf1 Gpld1 Rps6ka4 Dlgap4 Itga3 Plekho2 Chd7 Adamtsl5 Sox13 Nptx1 Prelp
Tlr5 Adipor2 Grp B3gnt3 Slco4c1 Gstm2 Tmem205 Ackr2 Pxk Cxcl2 Slc48a1 Ciart Klf9 Bcam Hspb7 Ctxn1 Map4k2 Capn1 Snord123 Samd12 Nt5dc2 Ackr4 Furin Tubb1 Nectin3
Adap2 Col23a1 Tubb4a Ctse Mirlet7b Hoxa5
